Organism: Homo sapiens
Source: Harmonizome dataset LINCS L1000 CMAP CRISPR Knockout Consensus Signatures
Set type: gene perturbation
Association: gene-gene associations by differential expression of gene A following perturbation of gene B
Measurement: gene expression by L1000 assay

Increased expression (249):
AOC1, S100P, CXCL13, MMP12, CAPG, TFF1, EPCAM, PCNA, GALNT3, CXCL9, FTH1, FBP1, FBXO21, AGR2, HSPA1A, NEBL, G0S2, TCIM, LYZ, CTSB, CEACAM6, TFF3, LGALS13, AMIGO2, SAT1,
GZMA, LUM, SLCO1B3, GPX2, SLC39A4, CEACAM1, OLFM4, FERMT1, CALB1, RRBP1, PLAAT3, PLAAT4, LGALS3BP, COL6A3, CD38, WIPF1, IGF1, INTS6, PTGDS, GZMK, ADD3, ECM1, CDH1, CLIC3, GALNT7,
H2AC6, BCL2A1, CEACAM5, CYBA, PLOD2, TSPAN8, SULF1, COL5A1, NR3C1, LCN2, ESR1, SORD, PDE8B, UFM1, GBP1, GCH1, CCL5, SYNJ2, LGR5, NAT1, SLC25A13, ZNF185, BASP1, MME, CDH17,
WT1, PLS1, CRISPLD2, DSP, TMEM176B, CKS2, SFRP4, COL3A1, PHF11, P4HA1, DPEP1, BST2, CST7, CYP1B1, BHLHE41, ASH2L, BIRC3, SLC27A2, PSAP, IGFBP5, NELL2, UPF3A, SRGN, LY75, TSPAN1,
ERLIN2, MLPH, CD3D, TACSTD2, VCAN, PSMB9, GREB1, PALLD, MXRA5, TMEM106B, BGN, PHLDA2, CD2, EFNB2, SULT1A1, POU2AF1, MSLN, SORL1, NT5E, KRT18, WSB1, MAGEA3, RPS27L, MYB, LXN,
VAMP8, TXNIP, VEGFA, CD52, XPO7, S100A8, CLIC5, TAP1, CHST11, CCL19, CHST2, HSD11B1, CHODL, TNS3, SLC44A4, DMTF1, CPS1, COL1A1, SERPINE2, GPRC5A, RHOF, ITFG1, FABP1, NPL, SPINT2,
CYTIP, MITF, IFI30, SMAD6, TOX3, IL2RG, DENND1B, SMAD7, CHST15, LSM1, DDHD2, TCIRG1, SNHG32, TBC1D4, ZNF423, HEPH, SATB2, ACP5, CXCL3, MMP9, LTF, HSPH1, PLCB4, CDA, KRT19,
C21orf91, KCNQ1, CXCL11, ZNF318, UTP14A, RAB29, BAG2, PPBP, APOBEC3G, OARD1, RHOBTB1, CFDP1, CYBB, CXCL8, ASCL1, ZBED2, BAMBI, HMGA1, SAMSN1, H2BC5, FXYD3, EYA2, SAMD9, CHIT1, PLAT,
C1GALT1, PLXNA3, GATA6, PTP4A2, VOPP1, SMCO4, ARPC1B, SULT1C2, ADAMDEC1, PHLDA1, PLPBP, TNFSF13, CTSS, POP5, PAK1, GZMB, TGM2, RAP2A, NQO1, SOCS1, RASGRP1, P2RX5, CSTB, RARRES1, CYP4F3,
IL7R, CHD7, BTN3A2, HACD1, STAT1, NTS, PLAUR, HAS2, TRAF5, GREM1, N4BP2L2, AKR1C3, HSPA6, ASAH1, MUC5B, ARAP2, OGFOD3, ZBTB18, TMPRSS4, MICAL2, ADAM9, RAB11FIP1, CTSK, KRT8

Decreased expression (250):
OXA1L APOD NRN1 RNPS1 CRABP2 FGF13 BEX3 CXCL14 CNN3 GRB7 GATM RNASE1 KRT5 KRT14 AHNAK FABP7 YBX3 CD34 PARP2 METTL17 ASPH CALML5 MLF2 COPS7A GARS1
KRT2 CDSN TRIB3 REEP1 RXYLT1 PELI1 PPP1R3C RGCC PDZD2 ARHGAP29 LORICRIN EEF1A2 SERPINB2 PSMB5 TGFBI CDH5 LY6D SIRT3 KIF20A SDC2 AKR1B10 DEFB1 TSPYL5 KRT6A CALML3
CRYAB SOX11 GPC3 TAGLN2 BEX1 STMN2 PIP PPL PTPRZ1 ADGRL2 CRIP2 KRAS TNFRSF1A KRT6B CADM1 COMT TFPI2 TCTA PDGFD APEX1 HOXC6 SHC1 EPAS1 NPTX2 TFAP2C
H1-0 PRMT5 MIA IGSF3 HOXC10 KLK5 ITGA5 GSTA1 MEOX2 EMP1 TCF4 PRUNE2 ANG DEPP1 TUBB2A SPINK5 CD59 SELENOP PDE4B RAPGEF5 TMEM45A DCLK1 GALNT14 PON3 FRY
CGRRF1 FMOD NOTCH3 SYNM TCEAL9 EDNRB UBR7 UNC13B RADX MX1 FAM110B DAD1 FHL1 DSC1 CDC42EP1 IFITM3 TYRP1 DSG1 SLC35G2 CA2 ARMCX2 TMSB15A PEG10 P3H2 STK10
TNFRSF21 GMPR2 PDLIM4 CKAP4 ADH1B TULP3 EML1 SCGN FXYD2 WDR91 FOXG1 FKBP4 DCHS1 FGFR1 KLHL21 GAS2 CCN3 PWP1 S100A2 PLK2 LCE2B NECAP1 RGS5 CIAPIN1 PXMP2
NR1H4 ANGPT2 RGS3 LYPD3 GCG ACKR1 SOSTDC1 RTN2 NETO2 JCHAIN RUFY3 PTK2 SASH1 SPRED2 NLGN4X NDRG4 PTPRE CALCRL APOB TUBA4A RCAN2 HSPA4L GPM6A CYB5A SALL2
HPSE DUSP1 SNAP25 FABP4 RTN1 PXDN GAL ADGRG6 CAV1 APLP2 MFAP4 UBE3C SPRY4 HNRNPA0 S100A7 ZNF512B HCRT TSPAN9 FBXW7 CYP4B1 HMOX2 NEFM STK32B STX4 PALMD
AGTR1 GSTA4 EMX2 SEPTIN10 TMED9 HMGCS1 TUFM KCNJ2 SSR2 ADARB1 ID3 MAPRE2 NMU ILF2 RIMS3 CCNB1IP1 ELOVL4 TNFSF10 NGDN PMM2 ATP5F1B SLURP1 MAP4K4 CEP15 SDR39U1
SYBU PID1 KRT81 EHHADH LAMA4 YWHAH EREG NPEPL1 FDPS FGF9 DSC2 RTN4 CD99 PLP2 STRN3 PEA15 NVL NDRG2 TMEM131L NIT1 CLCA2 VAMP1 PLS3 GYPC ZNF750

Gene set: SIK2
salt-inducible kinase 2.  (NCBI Entrez Gene Database, 23235)
Link: https://ncbi.nlm.nih.gov/gene/23235
